Betamethasone dipropionate_CFPAC-1
Homo sapiens, Harmonizome dataset Tahoe Therapeutics Tahoe 100M Perturbation Atlas

Betamethasone dipropionate perturbation in CFPAC-1 cell line (Tahoe Therapeutics)

Set type: drug perturbation
Association: gene-drug perturbation associations by differential expression of gene following drug perturbation
Measurement: gene expression by RNA-seq

Increased expression (100):
- MT2A (metallothionein 2A)
- AKAP12 (A-kinase anchoring protein 12)
- FTH1 (ferritin heavy chain 1)
- EFNA5 (ephrin A5)
- BIRC3 (baculoviral IAP repeat containing 3)
- IRAK3 (interleukin 1 receptor associated kinase 3)
- ERRFI1 (ERBB receptor feedback inhibitor 1)
- POTEF (POTE ankyrin domain family member F)
- SERPINA1 (serpin family A member 1)
- CP (ceruloplasmin)
- TNS4 (tensin 4)
- MT1E (metallothionein 1E)
- FKBP5 (FKBP prolyl isomerase 5)
- SERPINA3 (serpin family A member 3)
- C3 (complement C3)
- AHNAK2 (AHNAK nucleoprotein 2)
- RAD51B (RAD51 paralog B)
- TANC2 (tetratricopeptide repeat, ankyrin repeat and coiled-coil containing 2)
- ATP1A4 (ATPase Na+/K+ transporting subunit alpha 4)
- ESYT2 (extended synaptotagmin 2)
- KIF13B (kinesin family member 13B)
- PYGB (glycogen phosphorylase B)
- ZMYND8 (zinc finger MYND-type containing 8)
- NRG1 (neuregulin 1)
- DSCAML1 (DS cell adhesion molecule like 1)
- EGFR (epidermal growth factor receptor)
- MUC1 (mucin 1, cell surface associated)
- CEP70 (centrosomal protein 70)
- IRS2 (insulin receptor substrate 2)
- PLAC8 (placenta associated 8)
- S100P (S100 calcium binding protein P)
- TSC22D3 (TSC22 domain family member 3)
- ID1 (inhibitor of DNA binding 1)
- HMGA2 (high mobility group AT-hook 2)
- CCND3 (cyclin D3)
- MUC4 (mucin 4, cell surface associated)
- TNFRSF6B (TNF receptor superfamily member 6b)
- ANGPTL4 (angiopoietin like 4)
- BCL2L1 (BCL2 like 1)
- SYNE2 (spectrin repeat containing nuclear envelope protein 2)
- BCAR3 (BCAR3 adaptor protein, NSP family member)
- HOMER2 (homer scaffold protein 2)
- AREG (amphiregulin)
- EHBP1 (EH domain binding protein 1)
- PITPNC1 (phosphatidylinositol transfer protein cytoplasmic 1)
- SQOR (sulfide quinone oxidoreductase)
- TBC1D8 (TBC1 domain family member 8)
- FAT1 (FAT atypical cadherin 1)
- ITGB4 (integrin subunit beta 4)
- FGB (fibrinogen beta chain)
- MAP4K4 (mitogen-activated protein kinase kinase kinase kinase 4)
- ERGIC1 (endoplasmic reticulum-golgi intermediate compartment 1)
- PDE4D (phosphodiesterase 4D)
- LOX (lysyl oxidase)
- VSTM2L (V-set and transmembrane domain containing 2 like)
- DSPP (dentin sialophosphoprotein)
- CYBA (cytochrome b-245 alpha chain)
- DGKH (diacylglycerol kinase eta)
- TMSB10 (thymosin beta 10)
- LAMA4 (laminin subunit alpha 4)
- RPS4X (ribosomal protein S4 X-linked)
- AKAP9 (A-kinase anchoring protein 9)
- FMN1 (formin 1)
- SCNN1A (sodium channel epithelial 1 subunit alpha)
- PPL (periplakin)
- B3GNT5 (UDP-GlcNAc:betaGal beta-1,3-N-acetylglucosaminyltransferase 5)
- EGR1 (early growth response 1)
- C6orf132 (chromosome 6 open reading frame 132)
- NNMT (nicotinamide N-methyltransferase)
- UPF2 (UPF2 regulator of nonsense mediated mRNA decay)
- SH3TC1 (SH3 domain and tetratricopeptide repeats 1)
- EDN1 (endothelin 1)
- DPYD (dihydropyrimidine dehydrogenase)
- PHF21A (PHD finger protein 21A)
- RRBP1 (ribosome binding protein 1)
- RAB2A (RAB2A, member RAS oncogene family)
- RPL35A (ribosomal protein L35a)
- NCOR2 (nuclear receptor corepressor 2)
- ANXA4 (annexin A4)
- TLR2 (toll like receptor 2)
- CCDC6 (coiled-coil domain containing 6)
- TGFB2 (transforming growth factor beta 2)
- RPL3 (ribosomal protein L3)
- PHACTR3 (phosphatase and actin regulator 3)
- PRSS8 (serine protease 8)
- RHEX (regulator of hemoglobinization and erythroid cell expansion)
- GLIS3 (GLIS family zinc finger 3)
- BNIP3 (BCL2 interacting protein 3)
- SLK (STE20 like kinase)
- LAMA5 (laminin subunit alpha 5)
- ARHGEF38 (Rho guanine nucleotide exchange factor 38)
- MYO9A (myosin IXA)
- MLKL (mixed lineage kinase domain like pseudokinase)
- SGPP2 (sphingosine-1-phosphate phosphatase 2)
- TFPI (tissue factor pathway inhibitor)
- COBLL1 (cordon-bleu WH2 repeat protein like 1)
- MTSS1 (MTSS I-BAR domain containing 1)
- TINAGL1 (tubulointerstitial nephritis antigen like 1)
- RPS7 (ribosomal protein S7)
- RPRD1B (regulation of nuclear pre-mRNA domain containing 1B)

Decreased expression (100):
UBC, GAPDH, ERO1A, HSPA5, PTMA, ASPH, FNDC3B, HSP90B1, ATP1B1, SPTBN1, ITGA2, SAMD4A, SMAD3, HSP90AB1, ITGB1, PLAU, SPAG9, RPS27A, EIF1, VIM, APP, TM4SF1, CTNNA1, PABPC1, CTNND1,
PCBP2, JUN, FUT8, ACTG1, AHNAK, ARHGAP26, APLP2, RBPJ, PDIA3, ELL2, DCBLD2, SLC5A3, TSC22D2, COXFA4L3, OGA, CANX, KANSL1, P4HB, RBM39, ARL6IP1, WWTR1, DTNA, PDIA4, MYO1E, HLA-B,
SLC38A1, TMSB4X, ADAM9, ENO1, RAB1A, RPL23, B2M, NDRG1, ANXA2, CD2AP, TBL1XR1, PTPN14, PLAUR, DSCAM, SEMA3A, CALR, KMT2E, MYOF, CALM2, DST, UBE2H, EMP1, CDCP1, NPEPPS, AKAP13,
KDM3A, RLF, CD47, PDIA6, MCTP1, NFAT5, DYRK1A, WAC, FAM107B, EIF4A2, WSB1, HNRNPA2B1, NHS, ELF3, HIF1A, SQSTM1, CTNNB1, PPARD, HELZ, IER3, JAK1, GPRC5A, FUS, USP3, MACF1
